# CA-38-JF31_0.01uM

Organism: Homo sapiens
Source: Harmonizome dataset NIBR DRUG-seq U2OS MoA Box Gene Expression Profiles
Set type: drug perturbation
Association: gene-drug perturbation associations by differential expression of gene following drug perturbation
Measurement: gene expression by RNA-seq

Dose=0.01uM, Novolactone, covalent HSP70 inhibitor targeting HSPA1A, HSPA4, HSPA8 (Novartis, 146680908)

Increased expression (7):
- C20orf141 (chromosome 20 open reading frame 141)
- PPY (pancreatic polypeptide)
- RPS29 (ribosomal protein S29)
- RPS14 (ribosomal protein S14)
- FAU (FAU ubiquitin like and ribosomal protein S30 fusion)
- MYL12B (myosin light chain 12B)
- RPL38 (ribosomal protein L38)

Link: https://pubchem.ncbi.nlm.nih.gov/compound/146680908
